Gene list: CPC011 MCF7 24H-topotecan hcl-10.0
Species: Homo sapiens
Database: Enrichr library LINCS L1000 Chem Pert
Set type: genes differentially expressed after treatment with a drug or compound
Resource: https://clue.io/

Up-regulated or higher (80):
- DR1 (down-regulator of transcription 1)
- GNAT1 (G protein subunit alpha transducin 1)
- RAB3GAP2 (RAB3 GTPase activating non-catalytic protein subunit 2)
- IDH2 (isocitrate dehydrogenase (NADP(+)) 2)
- CTBP2 (C-terminal binding protein 2)
- CCN2 (cellular communication network factor 2)
- BBIP1 (BBSome interacting protein 1)
- GMPPA (GDP-mannose pyrophosphorylase A)
- NPM3 (nucleophosmin/nucleoplasmin 3)
- ARID5B (AT-rich interaction domain 5B)
- UBQLN2 (ubiquilin 2)
- PPP6R1 (protein phosphatase 6 regulatory subunit 1)
- AHR (aryl hydrocarbon receptor)
- NPR3 (natriuretic peptide receptor 3)
- NPRL2 (NPR2 like, GATOR1 complex subunit)
- BTN2A2 (butyrophilin subfamily 2 member A2)
- ERVMER34-1 (endogenous retrovirus group MER34 member 1, envelope)
- HTR3A (5-hydroxytryptamine receptor 3A)
- BMP15 (bone morphogenetic protein 15)
- HYMAI (hydatidiform mole associated and imprinted)
- LETM1 (leucine zipper and EF-hand containing transmembrane protein 1)
- KLK13 (kallikrein related peptidase 13)
- LMF2 (lipase maturation factor 2)
- ASAP2 (ArfGAP with SH3 domain, ankyrin repeat and PH domain 2)
- EDEM2 (ER degradation enhancing alpha-mannosidase like protein 2)
- ATG9A (autophagy related 9A)
- EPS15 (epidermal growth factor receptor pathway substrate 15)
- MIA2 (MIA SH3 domain ER export factor 2)
- CALU (calumenin)
- HEBP1 (heme binding protein 1)
- IDH3B (isocitrate dehydrogenase (NAD(+)) 3 non-catalytic subunit beta)
- HAB1
- DIPK2B (divergent protein kinase domain 2B)
- PDE4DIP (phosphodiesterase 4D interacting protein)
- RTN3 (reticulon 3)
- G6PC2 (glucose-6-phosphatase catalytic subunit 2)
- KIF18B (kinesin family member 18B)
- CEP68 (centrosomal protein 68)
- CDX1 (caudal type homeobox 1)
- UBE2C (ubiquitin conjugating enzyme E2 C)
- ID4 (inhibitor of DNA binding 4)
- IL22RA1 (interleukin 22 receptor subunit alpha 1)
- ATP2B3 (ATPase plasma membrane Ca2+ transporting 3)
- KIRREL1 (kirre like nephrin family adhesion molecule 1)
- ID3 (inhibitor of DNA binding 3)
- GATD3 (glutamine amidotransferase class 1 domain containing 3)
- FAM149B1 (family with sequence similarity 149 member B1)
- HACL2 (2-hydroxyacyl-CoA lyase 2)
- APOA1 (apolipoprotein A1)
- ALDH6A1 (aldehyde dehydrogenase 6 family member A1)
- DDX31 (DEAD-box helicase 31)
- ARHGAP26 (Rho GTPase activating protein 26)
- ELSPBP1 (epididymal sperm binding protein 1)
- KRT19P2 (keratin 19 pseudogene 2)
- AP1M2 (adaptor related protein complex 1 subunit mu 2)
- DLEC1 (DLEC1 cilia and flagella associated protein)
- CSPG4 (chondroitin sulfate proteoglycan 4)
- KIF20A (kinesin family member 20A)
- ATXN1 (ataxin 1)
- OGFRL1 (opioid growth factor receptor like 1)
- NPR2 (natriuretic peptide receptor 2)
- NPM1 (nucleophosmin 1)
- CASP10 (caspase 10)
- EDEM3 (ER degradation enhancing alpha-mannosidase like protein 3)
- HLTF (helicase like transcription factor)
- CLN8 (CLN8 transmembrane ER and ERGIC protein)
- ATP5F1D (ATP synthase F1 subunit delta)
- BNIP3L (BCL2 interacting protein 3 like)
- NRP1 (neuropilin 1)
- ABCC6 (ATP binding cassette subfamily C member 6)
- HCG4B (HLA complex group 4B)
- CACNA1I (calcium voltage-gated channel subunit alpha1 I)
- ENSA (endosulfine alpha)
- NOX4 (NADPH oxidase 4)
- HLF (HLF transcription factor, PAR bZIP family member)
- CLDN7 (claudin 7)
- ABCC8 (ATP binding cassette subfamily C member 8)
- TDRD3 (tudor domain containing 3)
- SH3BP5 (SH3 domain binding protein 5)
- ISL1 (ISL LIM homeobox 1)

Down-regulated or lower (134):
ACOT7 ACP5 ADI1 ADSL AGRP AIM2 AIPL1 AKAP13 ALG8 AMPD3 ANKRD36BP2 ANXA11 APAF1 APOC1 AQP5 ARID5A ARL4C ARNT2 ARRB2 ASAH1 ASCL1 ASPN ATP2A3 ATP6V1D ATP9A
BAD C2CD2 CA12 CACYBP CALCRL CALHM2 CALY CAPNS1 CAPRIN1 CD3G CD7 CD86 CD8B CDC14B CDC16 CDC25B CENPN CEP104 CEP112 CHD3 CHIC2 CHRDL1 CHRNA6 CHTOP CIAO3
CLUL1 COA1 COG7 CPNE3 CRB1 CRK CYB5B DCBLD2 DDX19A DEFB1 DIAPH1 DLGAP2 DNAH17 DNAH3 DNAJA3 DNAJB4 DRAP1 DSG2 DUS1L DUS4L E2F4 EEF1D ELAC2 ELAVL1 ELK4
EML3 ENGASE ESRRA EXOC7 FAM120A FBRS FBXO11 FCER1G FILIP1L FLT1 FUBP1 FYN GABRG2 GGCX GNB5 GNG5 GPLD1 GPR137 GPR37L1 H2BC5 HADH HESX1 HIKESHI INPP1 ITGA7
JADE2 KLF9 LAGE3 LINC01558 LINC01565 LSR MNAT1 NAXD NUSAP1 PANX1 PGRMC1 PPP1R14B PYGL QTMAN RAI14 RPL39L SGCB SKIC2 SOX11 STAT5B STK10 TBP TBR1 TCERG1 TMCO1
TMEM109 WASF3 WDR83OS ZC2HC1C ZMYM2 ZNF821 ZNF83 ZNF862 ZWINT
